Organism: Homo sapiens
Source: Enrichr library LINCS L1000 Chem Pert
Set type: genes differentially expressed after treatment with a drug or compound
Resource: https://clue.io/

Up-regulated or higher (84):
AAK1, ABCA5, ABCA6, ABCC8, AK2, ALDH7A1, ANK1, ANK2, AP1S1, APMAP, APOE, ARHGAP11A, ASAP3, ASMT, ATP6V0A1, ATP6V0E1, B4GALT7, BABAM2, BBIP1, CAPRIN1, CARMIL1, CASKIN2, CBLL1, CCDC144A, CCL5,
CCND2, CD44, CDC14B, CDK16, CEBPD, CHMP4A, CLDN7, CNOT4, COLGALT2, COPS7B, CRTC3, CSF2RA, DNAJC15, DNTTIP2, DTNA, EDA, EHMT1, EIF4B, ENPP1, EYA2, FBXL12, FGA, FOS, FRS2, FUBP1,
GAR1, GP2, HDGFL3, HEMK1, HGD, HLA-DRA, ITCH, KDM6A, KDR, LASP1, LDLRAP1, LEPR, MLLT11, NAXD, NUP85, POLR1HASP, PPFIBP1, RBCK1, RBM6, SYNE2, TIPARP, TMEM230, ZNF148, ZNF355P, ZNF821,
ZNF839, ZNF84, ZNF862, ZNF93, ZNHIT1, ZNRF4, ZP2, ZPBP, ZRSR2

Down-regulated or lower (33):
SLC22A5, HRH3, CALCB, PLXDC1, EED, KLC2, CRYZ, FKBP1A, AHSA1, RNASEH2A, PTPN1, OXA1L, DYRK1B, SNHG20, SIKE1, SLC30A10, GNPDA1, POP5, TNFRSF4, ATP2B2, RFX5, NOS2, PDE4DIP, PLXNB1, IGF2BP2,
PTBP2, PTPRF, KRT19P2, CYP2A7, DBI, SRGN, ARHGAP25, CREB3L1

Gene list: CPC020 HA1E 6H-BRD-K06009608-10.0
